# Trametinib (DMSO_SNU-423

Organism: Homo sapiens
Source: Harmonizome dataset Tahoe Therapeutics Tahoe 100M Perturbation Atlas
Set type: drug perturbation
Association: gene-drug perturbation associations by differential expression of gene following drug perturbation
Measurement: gene expression by RNA-seq

Trametinib (DMSO perturbation in SNU-423 cell line (Tahoe Therapeutics)

Increased expression (100):
SOD2, FN1, MYH9, HSP90AB1, ARRDC3, ZNF292, COL6A3, DCBLD2, OGA, ANLN, WTAP, PABPC1, HNRNPA2B1, NAMPT, TNIP1, RPS12, SPTBN1, COL1A2, THBS1, EEF2, MKI67, HIF1A, EIF2AK2, KLF6, TXNIP,
EEF1A1, SFTPA2, SYNCRIP, TOP2A, RPL12, ITGB1, ARL6IP1, OPTN, RPS3, HUWE1, NPEPPS, PNISR, CSDE1, SBF2, SMYD3, KIF4A, IGFN1, MARCKS, SERINC1, FLNA, SLF2, YBX1, NPM1, BICC1, HNRNPU,
PGK1, RB1CC1, FBXO32, SDC4, SRGN, IFI6, UGCG, GANAB, BIRC3, ARID1B, RPS2, CALM2, DENND2B, HNRNPA1, SLK, KIAA1958, ZNF608, SWAP70, EIF4B, TGFBR1, MYOF, SMC4, NT5C2, PHF3, MLLT10,
TMF1, CKAP5, FNDC3B, SQSTM1, ADM, PTPRF, MED14, ANXA2, CUL5, AFAP1, PRKDC, SET, TGFB2, CDK19, TENT5A, ARID2, WDFY1, ABCA5, PHIP, CUL4B, SDCBP, MARCHF6, RAB8B, STAG2, CENPF

Decreased expression (100):
- VIM (vimentin)
- GAPDH (glyceraldehyde-3-phosphate dehydrogenase)
- IGFBP3 (insulin like growth factor binding protein 3)
- IER3 (immediate early response 3)
- FTL (ferritin light chain)
- TMSB10 (thymosin beta 10)
- SPARC (secreted protein acidic and cysteine rich)
- EGR1 (early growth response 1)
- CD44 (CD44 molecule (IN blood group))
- IQCJ-SCHIP1 (IQCJ-SCHIP1 readthrough)
- AKAP12 (A-kinase anchoring protein 12)
- TRIO (trio Rho guanine nucleotide exchange factor)
- KCNMA1 (potassium calcium-activated channel subfamily M alpha 1)
- ZSWIM6 (zinc finger SWIM-type containing 6)
- HSPA5 (heat shock protein family A (Hsp70) member 5)
- CDH13 (cadherin 13)
- AGAP1 (ArfGAP with GTPase domain, ankyrin repeat and PH domain 1)
- GLIS3 (GLIS family zinc finger 3)
- EGFR (epidermal growth factor receptor)
- TANC2 (tetratricopeptide repeat, ankyrin repeat and coiled-coil containing 2)
- RAB7A (RAB7A, member RAS oncogene family)
- NDRG1 (N-myc downstream regulated 1)
- ABL2 (ABL proto-oncogene 2, non-receptor tyrosine kinase)
- RND3 (Rho family GTPase 3)
- SLC38A1 (solute carrier family 38 member 1)
- HMGA2 (high mobility group AT-hook 2)
- PKM (pyruvate kinase M1/2)
- SDK1 (sidekick cell adhesion molecule 1)
- P4HB (prolyl 4-hydroxylase subunit beta)
- HSP90B1 (heat shock protein 90 beta family member 1)
- LRRFIP1 (LRR binding FLII interacting protein 1)
- RPL31 (ribosomal protein L31)
- INTS6 (integrator complex subunit 6)
- ASPH (aspartate beta-hydroxylase)
- PLIN2 (perilipin 2)
- RPS24 (ribosomal protein S24)
- CTNNA1 (catenin alpha 1)
- HDAC9 (histone deacetylase 9)
- DIAPH2 (diaphanous related formin 2)
- VDAC1 (voltage dependent anion channel 1)
- RBFOX1 (RNA binding fox-1 homolog 1)
- BTG1 (BTG anti-proliferation factor 1)
- HILPDA (hypoxia inducible lipid droplet associated)
- GNB1 (G protein subunit beta 1)
- HMGA1 (high mobility group AT-hook 1)
- LOC102724023 (glutamine amidotransferase class 1 domain containing 3B)
- CTSD (cathepsin D)
- CITED2 (Cbp/p300 interacting transactivator with ED-rich tail 2)
- HSPA9 (heat shock protein family A (Hsp70) member 9)
- HLA-B (major histocompatibility complex, class I, B)
- SEC24A (SEC24 homolog A, COPII component)
- CPEB4 (cytoplasmic polyadenylation element binding protein 4)
- PPARD (peroxisome proliferator activated receptor delta)
- ENO2 (enolase 2)
- PNRC1 (proline rich nuclear receptor coactivator 1)
- ABCA1 (ATP binding cassette subfamily A member 1)
- FBXO11 (F-box protein 11)
- CXCL8 (C-X-C motif chemokine ligand 8)
- RABGEF1 (RAB guanine nucleotide exchange factor 1)
- MYO10 (myosin X)
- GOLGB1 (golgin B1)
- ARIH1 (ariadne RBR E3 ubiquitin protein ligase 1)
- VMP1 (vacuole membrane protein 1)
- ARFGAP3 (ARF GTPase activating protein 3)
- VCL (vinculin)
- TIMP2 (TIMP metallopeptidase inhibitor 2)
- ABTB2 (ankyrin repeat and BTB domain containing 2)
- RBCK1 (RANBP2-type and C3HC4-type zinc finger containing 1)
- ATXN1 (ataxin 1)
- PHLDA1 (pleckstrin homology like domain family A member 1)
- ZFP36L1 (ZFP36 like 1 zinc finger CCCH-type)
- NAV1 (neuron navigator 1)
- SIPA1L1 (signal induced proliferation associated 1 like 1)
- MORF4L2 (mortality factor 4 like 2)
- AKT3 (AKT serine/threonine kinase 3)
- RPL23 (ribosomal protein L23)
- IGF2BP2 (insulin like growth factor 2 mRNA binding protein 2)
- LOX (lysyl oxidase)
- TMEM132D (transmembrane protein 132D)
- RPLP1 (ribosomal protein lateral stalk subunit P1)
- GRIN2A (glutamate ionotropic receptor NMDA type subunit 2A)
- MMP12 (matrix metallopeptidase 12)
- RPL35A (ribosomal protein L35a)
- RPS23 (ribosomal protein S23)
- HIVEP2 (HIVEP zinc finger 2)
- OSBPL8 (oxysterol binding protein like 8)
- TLE4 (TLE family member 4, transcriptional corepressor)
- EPAS1 (endothelial PAS domain protein 1)
- CCBE1 (collagen and calcium binding EGF domains 1)
- SP100 (SP100 nuclear body protein)
- HNRNPC (heterogeneous nuclear ribonucleoprotein C)
- IARS1 (isoleucyl-tRNA synthetase 1)
- JMJD1C (jumonji domain containing 1C)
- NABP1 (nucleic acid binding protein 1)
- RPL28 (ribosomal protein L28)
- ZCCHC7 (zinc finger CCHC-type containing 7)
- RNF213 (ring finger protein 213)
- GFPT1 (glutamine--fructose-6-phosphate transaminase 1)
- SLC38A2 (solute carrier family 38 member 2)
- NCOA7 (nuclear receptor coactivator 7)
